MCF7 BOSUTINIB 1ΜM 24H
Homo sapiens, Enrichr library Sciplex Drug Perturbation Signatures 2025

Set type: genes differentially expressed after treatment with a drug or compound
Resource: https://jaspar.elixir.no/

Up-regulated or higher (496):
FEZ2, MAP4, CDH18, TIMP3, ZXDC, MED23, TRPS1, RPS12, LDLR, CCN5, C1QTNF6, HADHA, RDX, NEDD9, GALNT11, GSPT1, MALRD1, ATOSA, KRT8, RPLP0, RPSA, TARS2, CENPE, TTC39A, NCOA1,
SPOPL, GFRA1, PARP4, ERBB4, MYO5C, CLU, MAN1A1, SLC7A2, KMT2A, PPDPF, HSF1, FAM107B, COX19, PAN3, RHOBTB3, RHPN2, FLVCR2, RNF150, ACTG1, MYO16, TFF3, IQANK1, HIBADH, SORT1, TCAIM,
COX6C, WASHC2C, LMBR1, BCAS1, RHOA, ZCCHC7, ZNF609, RPL31, LYPD6B, PLEC, PATJ, DST, MYL12B, FGFR2, ITPR2, DLG5, BRWD1, SELENOI, COBLL1, EPB41L5, ATRNL1, DPY19L4, SMARCA5, NOS1AP, TFF1,
CREBRF, ECHDC2, TMEM120B, KITLG, H4C8, SFTPA2, MRPL10, KAT6B, ATP2A3, DSTN, PBX1, DTNA, HUWE1, KLF7, ANXA3, NAA50, PREPL, JAK2, SLC26A2, ATP6V0E1, DNAJB6, GNGT1, BCAS3, NR4A1, PPP3CA,
TRAK1, ARL6IP1, BASP1, JAK1, TOP2B, SPCS1, ATP2C1, CD44, H2AC6, PPP2R5A, AOPEP, KIAA1549, RGS6, ARID4A, NANS, PRKAR1A, FBXW7, ARFGEF1, NQO1, ZBTB4, RPL8, RPL11, ARMC9, B2M, SHLD2,
SLC39A6, ENPP1, METAP2, RSRP1, FOXP1, LARP4B, RBM47, ZKSCAN1, SUMO2, SEPTIN7, NR3C1, STARD13, NCAM2, NAV1, ARFGEF3, TFAP2C, DCP2, RMND1, MON2, SHANK2, ZNF33A, FOSL2, PAFAH1B1, SPPL2A, CCDC170,
NRG3, POTEF, LAMA4, PDCD4, NIPBL, INTS10, RPL18A, SLC39A10, MPP7, PHF21A, PPP6R3, EIF3E, UBXN4, RPS3, SLC43A2, HS3ST3A1, TAOK1, WDR47, PRLR, EIF4A1, CADM1, MEAF6, SSR2, UGCG, MGA,
RPL12, PRKG1, GSTM3, ELF3, YWHAZ, CD47, UTRN, EXOC1, NUFIP2, SLC24A3, FHIT, BAZ2B, RASSF8, RPL28, LYPD6, IGF1R, AGO4, CLDN3, GOLPH3L, FNIP1, RPS9, PLXDC2, PTP4A1, S100A14, YME1L1,
EXOC4, PSD3, RPS8, MAP4K3, TMPRSS4, NUCB2, RBM3, BAG3, KIAA1217, PCMTD1, RABEP1, PPP2R2A, AK1, RAB5A, GNA13, ZCCHC14, RSL24D1, GPATCH2, NUMB, COBL, NDUFS1, TOB2, ENSA, PAWR, GATA3,
RALGAPA1, BCL2, GLRA3, USP43, DIP2B, APPBP2, PFDN4, IP6K2, JOSD2, DCDC2, CD55, BPTF, RPL18, B3GALNT1, CTNNA3, ATP8A1, IER3, PIK3CB, BCAR1, TENM3, ELOVL6, ATXN7, COA1, ATP2B4, OXR1,
RARS2, FASN, RPL21, SLC38A2, PIP5K1A, MYO9A, ADAMTS19, PDLIM5, LXN, EEIG2, NT5C2, SIPA1L1, SIAH2, PTPN21, GSE1, KMT2E, USP14, HERC4, RPL15, UBE2N, TRIM33, DIPK2A, ABCA3, RPS6KA2, REPS1,
PREX1, MAGED1, STK40, WIPF1, TNRC6B, BLVRB, TMSB10, ZMYM4, GOLGB1, AMFR, COPE, RUSC2, RPL37A, OS9, LARGE1, MED13L, ZSWIM5, SEC31A, ROBO1, PKIB, ZBTB10, TAOK3, ERBB3, EIF1, POLG2,
SEC16A, RAB6A, MAPK10, SMAD2, KIDINS220, ARID2, TNRC18, RTN3, PRR11, WDPCP, SLC30A9, MYL6, STC2, ERGIC1, APOD, VANGL1, EAPP, TXNRD1, KLF6, TESK2, MGLL, BAG1, FLNB, MGAT4A, RPL29,
P2RX4, DEPTOR, GLE1, GREB1, DNASE1, SCD, LRSAM1, CPT1A, RNASEK, ZFHX3, NPEPPS, SELENBP1, KANTR, TXNIP, CACNB2, PPP1R12A, ELP2, CUTA, FRMD5, PPM1L, HIVEP3, GGA1, TUBA1A, SH3BP5, COX5B,
MAVS, RPS15, SLC38A1, CCNYL1, ABCG2, PBLD, ERC2, TECPR2, ROCK2, ATXN1, SLTM, PRXL2A, S100A11, NAALADL2, TBL1X, TOB1, SLC25A30, RHOB, ANK3, FGFR1OP2, FXYD3, TPM1, DDX3X, GAB2, CELSR2,
UBTD2, PDE8A, ASCC1, SGCG, ARRDC3, MAN2A1, BICRAL, MUC5AC, PCCA, SLC19A2, CTNND2, FTH1, PDZD8, SGMS1, HP1BP3, NXNL2, FUT8, LPGAT1, SUPT3H, PTPRF, RPS5, KRIT1, TMOD3, TUBA1C, DSCAM,
SYT1, CLPX, TTBK2, UST, PLD3, EIF2AK3, DUSP16, ITPRID2, CAPNS1, CREB1, INO80D, DOCK5, PPP1R3B, ABCC5, LGALS3, PARD3B, PCED1B, CALCR, VSIG10, KRT18, OGA, LRRFIP1, TACC2, ULK1, PTPRG,
MUC1, KCNK6, ELAPOR1, SRGAP1, YWHAB, PHACTR2, MB21D2, H3C4, FOXA1, CDC42BPA, NHERF1, TOM1L1, AHNAK, IPPK, EZR, H2BC5, ANKRD46, IRS1, LIN7A, HEATR5A, UBE2E2, ZC3H14, GNB1, ZNF516, UBE2H,
ALCAM, MYOF, PCYOX1, TPT1, RPL14, ARSD, MLPH, CPPED1, HRNR, HECW2, RPS16, SKIC3, RBL2, SUMF2, HS6ST1, RPS29, BCAS4, COMMD1, ITGB1, SYNPO2, RPS6, SVIL, SYTL4, ATP5MJ, PRDX1,
TMED2, BTG1, CYFIP2, REEP5, ITPK1, GRINA, STC1, ABHD11, MDGA2, HS6ST3, RPS2, CUX1, DIP2A, MED12, SLC25A36, ITGB5, EPB41L1, CFAP97D1, PSMD6, ATP9A, SGPP1

Down-regulated or lower (498):
ABCA2, ABCC1, ABCC3, ABHD2, ACBD6, ACTN1, ACTN4, ADAR, ADIPOR2, AFAP1, AGAP1, AGAP3, AGO2, AGR2, AKAP13, AMMECR1, ANKRD11, ANKS1B, AP2M1, APBB2, APLP2, APP, AREG, ARHGAP26, ARHGAP35,
ARHGEF12, ARID1B, ARL15, ARL3, ARSG, ASAP1, ASCC2, ASCC3, ASH1L, ATAD2, ATP1A4, ATP1B3, ATP8A2, ATP8B1, ATXN2, ATXN7L1, BAZ1A, BAZ1B, BCR, BIRC6, BLM, BMP7, BMPR2, BRCA1, BRCA2,
BRD2, BRI3BP, BRIP1, BRMS1L, BSG, CA12, CADPS2, CALM2, CALR, CAMK1D, CAMKMT, CAMTA1, CANX, CASK, CBFA2T2, CCDC125, CCND1, CCSER1, CD151, CD276, CD81, CDK13, CDK5RAP2, CDT1, CDV3,
CELSR1, CENPP, CEP350, CHD7, CHD9, CHEK2, CKAP4, CLEC16A, CLSPN, CLTB, CLTC, CMSS1, CNOT4, COL18A1, CSDE1, CSE1L, CSTPP1, CUEDC1, CUL3, CYB561, CYRIB, DAAM1, DDAH1, DDB2, DHFR,
DHTKD1, DHX15, DIDO1, DLC1, DLG1, DNAH14, DNAJC22, DNAJC5, DNM2, DNMBP, DOK7, DPH6, DSPP, ECE1, EEF1A2, EEF2, EEF2K, EEIG1, EHBP1, EIF3B, EIF4B, EIF4G1, EIF4G3, EMP2, ENAH,
ENO1, EPHA4, EPN2, EPS15, ESR1, ESRP1, ESYT1, EVL, EXT1, EYA2, FAF1, FAM234A, FANCA, FANCC, FANCI, FARP1, FCHSD2, FGF12, FKBP5, FLNA, FNDC3B, FOXK2, FUS, GAPDH, GAPVD1,
GATAD2A, GATAD2B, GID8, GIPC1, GLYR1, GMDS, GNA12, GNA14, GNAS, GPATCH8, GPBP1, GPD2, GPR107, GPRC5A, GRHL2, GRN, GTF2I, GTF2IRD1, H3-3B, H4C3, HACD2, HDAC4, HDGF, HDGFL3, HELLS,
HID1, HIF1A, HLCS, HMCN1, HNRNPA2B1, HNRNPAB, HNRNPF, HSP90AA1, HSP90B1, HSPB1, HSPH1, IDH2, IFI27, IFI6, IFITM3, IGFBP5, IMMP2L, INPP4B, INTS2, ITGAV, ITGB6, JARID2, KDM4B, KDM5B, KHDRBS1,
KIAA1671, KIAA1958, KMT2C, KPNB1, KRT80, KTN1, KYNU, LAMP2, LAPTM4A, LDLRAD4, LGALS3BP, LIMS1, LIN52, LMAN2, LMNA, LRBA, LRIF1, LRP1B, LRPAP1, LSR, LTO1, LURAP1L, LY6E, MACC1, MACROD2,
MAGI3, MAP3K1, MAP3K2, MAP3K20, MAP3K3, MAP3K4, MAP3K9, MAP4K5, MARK3, MBOAT7, MCM3, MCM3AP, MCM9, MDM2, MED12L, MGP, MKI67, MLLT3, MPHOSPH10, MREG, MRPL13, MRTFA, MSH2, MSI2, MTA3,
MTHFD1, MTHFD1L, MYB, MYBL1, MYCBP2, NALF1, NBPF14, NBPF19, NCAPG2, NCOA3, NCOR1, NCOR2, NDUFAF6, NEBL, NECTIN2, NEMP1, NEO1, NF1, NFAT5, NFIB, NHS, NHSL1, NIBAN2, NOP58, NOTCH2,
NPAS3, NR2F2, NRBP1, NRIP1, NSMCE2, NTN1, NUCKS1, NUP107, NUP155, NUP160, NUP188, NUP98, OSBPL10, OSBPL8, P4HB, PACS1, PALLD, PARD6B, PARN, PBX3, PDS5A, PDXK, PFKFB3, PHC3, PHIP,
PHTF2, PI4KA, PIP4K2A, PITPNC1, PKM, PKP4, PLCB1, PLK2, PLOD2, PMEPA1, PNISR, POLA2, PPCDC, PPIB, PPIG, PPM1D, PPM1E, PPM1G, PPP1CA, PPP1R12B, PPP1R13B, PPP4R3A, PRAG1, PRKCA, PRKDC,
PROC, PROSER2, PRPF40A, PSEN1, PSMD12, PTBP1, PTPRE, PTPRK, PUM2, RAB31, RABL6, RAD51B, RAI1, RANBP17, RAPGEF1, RASA2, RASGRP1, RBBP4, RBL1, RBPMS, RCOR1, RFWD3, RGS3, RNF24, RPL27,
RPL32, RPL37, RPL39, RPRD2, RPS17, RSF1, RTN4, SAP30BP, SAPCD2, SASH1, SBNO1, SCAI, SCD5, SCFD2, SCUBE2, SEC61A1, SEMA3C, SENP5, SEPTIN9, SERPINA3, SETBP1, SETX, SFXN5, SH3D19, SHISA9,
SIDT1, SIL1, SIPA1L3, SKA2, SLC12A2, SLC16A6, SLC1A5, SLC25A1, SLC25A25, SLC4A7, SLC9A7, SLCO3A1, SMAD3, SMARCA4, SMG1, SMG6, SMURF2, SMYD3, SNX4, SON, SOX4, SPG7, SPIRE1, SPRED2, SPSB1,
SRGAP2, SRPK1, SRRM1, SRSF3, SRSF4, SS18L1, SSH2, STAT1, STRBP, STX8, SUCO, SUGP2, SULF2, SUPT16H, SYCP2, SYNE2, SYT12, SYTL2, TAF3, TANC2, TANK, TASOR2, TBL1XR1, TCF12, TCF25,
TCF7L2, TET2, TFRC, TGFB2, THADA, THBS1, THOC1, THSD4, TIAM1, TK1, TMCC1, TMEM132A, TMEM64, TMEM65, TMX1, TOM1L2, TOP1, TPI1, TRIM28, TRIM37, TRIM56, TRIR, TRPM7, TSEN2, TTLL10,
TUBA1B, TUBB4B, TUBD1, TUG1, UBE2D2, UBE2D3, UBE2K, UBE2Z, UBE4B, UBN1, UBTF, UBXN7, UGDH, ULK4, UNK, USP32, USP34, USP37, USP6NL, VAV3, VKORC1L1, VMP1, VPS13A, VTA1, VTI1A,
WDHD1, WDR62, WDR73, WEE1, WSB1, WWOX, WWP1, WWP2, XBP1, XPO1, XPO6, ZER1, ZFAND3, ZFP36L1, ZFP36L2, ZNF217, ZNF367, ZNF638, ZNF708, ZNF91, ZNFX1, ZNRF3, ZRANB3
